Canagliflozin_MIA PaCa-2
Homo sapiens, Harmonizome dataset Tahoe Therapeutics Tahoe 100M Perturbation Atlas

Canagliflozin perturbation in MIA PaCa-2 cell line (Tahoe Therapeutics)

Set type: drug perturbation
Association: gene-drug perturbation associations by differential expression of gene following drug perturbation
Measurement: gene expression by RNA-seq

Increased expression (100):
HSPA5, ERRFI1, PABPC1, TXNRD1, ERO1A, SPAG9, HSP90B1, GARS1, PTMA, KDM3A, EEF1A1, EEF2, NUP58, HSP90AB1, WAC, PPP2R2A, RTN4, HSPA9, NAMPT, HOOK2, SLC38A2, ITGB1, GPRC5A, MAP1LC3B, TOP2A,
EZR, HNRNPU, RBM39, MATR3, HNRNPA2B1, YWHAE, LUC7L2, XPO1, NCKAP1, HNRNPH1, ADAM17, ANKRD11, ANXA1, CCNL1, PGK1, YBX1, NPM1, KMT2C, DYRK1A, ADAM9, PUM2, PRRC2C, KTN1, TMEM41B, WDR43,
PTPN12, DYNC1H1, CKAP5, HNRNPA1, FXR1, PHLDB2, KCMF1, UBC, YWHAZ, ZNF292, ECT2, SYNCRIP, MLLT10, CTNNA1, RNF145, OGA, WDR45B, TOP1, ZFAND3, SETD5, TENT2, MARCHF6, TFRC, GOLGA4, ARID4B,
YBX3, YWHAG, FOXJ3, RLF, EREG, SEPTIN7, YME1L1, TNPO1, ARRDC3, UBR5, ARL5B, HNRNPM, RHEB, QKI, STRN3, JMJD1C, TFG, AHCTF1, RAB1A, OLA1, RAB6A, DHX15, CHD1, SFPQ, HIF1A

Decreased expression (100):
PSD3 TP63 IMMP2L CADM2 CD44 DST GBE1 ZDHHC14 RUNX1 IL1RAPL1 EHBP1 NFAT5 CSMD3 TNS3 SEMA3A HDAC9 PRELID2 DPYD CFAP299 RIGI PARP14 PDE10A EPHA4 AGAP1 STAT1
SRGAP1 EFNA5 SP100 VIM RNF213 RAD51B EGFR EGR1 GAPDH TSC22D1 LPP EXOC4 RASSF8 NPAS2 CMIP PODXL WDR27 INTS6 SEMA3C HIVEP3 PLSCR1 EIF2AK2 MBD5 SMYD3 NEK10
DENND1A DPH6 DNER DDX60L ARHGAP5 SDCCAG8 VCL ZC3HAV1 TM4SF1 THSD4 SLCO1B3-SLCO1B7 ZSWIM6 OAS3 CCDC91 SDK1 AEBP2 HELZ2 STK17A SUMF1 IQCJ-SCHIP1 AHNAK2 HSPG2 LOXL2 IFIH1 PMP22
TFPI DPYSL2 DOCK1 TBCA SPIDR ZBTB20 ITGB3BP ADARB1 ZBTB38 SLC39A10 TANC2 CHD9 BICD1 KCNMA1 ANKIB1 ZNFX1 HDAC8 SLCO1B3 STXBP5 PATJ SCAPER TBC1D5 FARS2 NT5E TGM2
